Organism: Homo sapiens
Source: Enrichr library Diabetes Perturbations GEO 2022
Set type: genes differentially expressed in disease samples or models against controls
Resource: https://appyters.maayanlab.cloud/#/Gene_Expression_T2D_Signatures

Up-regulated or higher (149):
- ANKFN1 (ankyrin repeat and fibronectin type III domain containing 1)
- ANKRD18A (ankyrin repeat domain 18A)
- APOC3 (apolipoprotein C3)
- APOH (apolipoprotein H)
- ATRNL1 (attractin like 1)
- BUB1B-PAK6 (BUB1B-PAK6 readthrough)
- CALN1 (calneuron 1)
- CASP12 (caspase 12 (gene/pseudogene))
- CCNI2 (cyclin I family member 2)
- CCNO (cyclin O)
- CDH17 (cadherin 17)
- CDH9 (cadherin 9)
- CDS1 (CDP-diacylglycerol synthase 1)
- CELA3B (chymotrypsin like elastase 3B)
- CEMP1 (cementum protein 1)
- CGB3 (chorionic gonadotropin subunit beta 3)
- CLCNKB (chloride voltage-gated channel Kb)
- CLDN1 (claudin 1)
- CLEC18C (C-type lectin domain family 18 member C)
- CLEC4E (C-type lectin domain family 4 member E)
- CLEC4M (C-type lectin domain family 4 member M)
- CLEC9A (C-type lectin domain containing 9A)
- CNGA3 (cyclic nucleotide gated channel subunit alpha 3)
- CNTN2 (contactin 2)
- CPNE4 (copine 4)
- CPSF4L (cleavage and polyadenylation specific factor 4 like)
- CRABP1 (cellular retinoic acid binding protein 1)
- CSF3 (colony stimulating factor 3)
- CST2 (cystatin SA)
- CTNNA2 (catenin alpha 2)
- CXCL6 (C-X-C motif chemokine ligand 6)
- CXCL9 (C-X-C motif chemokine ligand 9)
- DNAJB7 (DnaJ heat shock protein family (Hsp40) member B7)
- DNASE1L2 (deoxyribonuclease 1 like 2)
- DYDC2 (DPY30 domain containing 2)
- DYNLRB2 (dynein light chain roadblock-type 2)
- EIF3CL (eukaryotic translation initiation factor 3 subunit C like)
- ELOVL7 (ELOVL fatty acid elongase 7)
- EN2 (engrailed homeobox 2)
- EPHA7 (EPH receptor A7)
- ERBB3 (erb-b2 receptor tyrosine kinase 3)
- FAM110C (family with sequence similarity 110 member C)
- FAM169A (family with sequence similarity 169 member A)
- FAM178B (family with sequence similarity 178 member B)
- FGF21 (fibroblast growth factor 21)
- FOXI3 (forkhead box I3)
- GCM1 (GCM transcription factor 1)
- GLRA1 (glycine receptor alpha 1)
- GPM6A (glycoprotein M6A)
- GRM2 (glutamate metabotropic receptor 2)
- GUCA1A (guanylate cyclase activator 1A)
- HLA-DOB (major histocompatibility complex, class II, DO beta)
- HOPX (HOP homeobox)
- HOXC12 (homeobox C12)
- IBSP (integrin binding sialoprotein)
- IDO2 (indoleamine 2,3-dioxygenase 2)
- IL1A (interleukin 1 alpha)
- IL27 (interleukin 27)
- IL9R (interleukin 9 receptor)
- IQCF1 (IQ motif containing F1)
- IQCF3 (IQ motif containing F3)
- ISLR2 (immunoglobulin superfamily containing leucine rich repeat 2)
- JSRP1 (junctional sarcoplasmic reticulum protein 1)
- KCNA2 (potassium voltage-gated channel subfamily A member 2)
- KCNG4 (potassium voltage-gated channel modifier subfamily G member 4)
- KCNH4 (potassium voltage-gated channel subfamily H member 4)
- KIF1A (kinesin family member 1A)
- KLC3 (kinesin light chain 3)
- KLF17 (KLF transcription factor 17)
- KLRC4-KLRK1 (KLRC4-KLRK1 readthrough)
- KRT86 (keratin 86)
- L1TD1 (LINE1 type transposase domain containing 1)
- LGALS4 (galectin 4)
- LINGO2 (leucine rich repeat and Ig domain containing 2)
- LRRD1 (leucine rich repeats and death domain containing 1)
- LUZP2 (leucine zipper protein 2)
- LYPD6B (LY6/PLAUR domain containing 6B)
- MDGA2 (MAM domain containing glycosylphosphatidylinositol anchor 2)
- MYL2 (myosin light chain 2)
- NKX2-2 (NK2 homeobox 2)
- NRSN1 (neurensin 1)
- OR1E1 (olfactory receptor family 1 subfamily E member 1)
- OTX1 (orthodenticle homeobox 1)
- PACSIN1 (protein kinase C and casein kinase substrate in neurons 1)
- PCDHA2 (protocadherin alpha 2)
- PIWIL2 (piwi like RNA-mediated gene silencing 2)
- PLAC8L1 (PLAC8 like 1)
- PMAIP1 (phorbol-12-myristate-13-acetate-induced protein 1)
- PROKR1 (prokineticin receptor 1)
- PROX1 (prospero homeobox 1)
- PRR15L (proline rich 15 like)
- RGPD3 (RANBP2 like and GRIP domain containing 3)
- RGR (retinal G protein coupled receptor)
- RHD (Rh blood group D antigen)
- RIPPLY3 (ripply transcriptional repressor 3)
- RP1L1 (RP1 like 1)
- RPS10-NUDT3 (RPS10-NUDT3 readthrough)
- RSPH10B (radial spoke head 10 homolog B)
- RSPH10B2 (radial spoke head 10 homolog B2)
- RSPO4 (R-spondin 4)
- SDK2 (sidekick cell adhesion molecule 2)
- SDR42E2 (short chain dehydrogenase/reductase family 42E, member 2)
- SERPINA5 (serpin family A member 5)
- SLC10A6 (solute carrier family 10 member 6)
- SLC17A8 (solute carrier family 17 member 8)
- SLC25A41 (solute carrier family 25 member 41)
- SLC27A2 (solute carrier family 27 member 2)
- SLC4A10 (solute carrier family 4 member 10)
- SLC6A1 (solute carrier family 6 member 1)
- SLC6A5 (solute carrier family 6 member 5)
- SMCO2 (single-pass membrane protein with coiled-coil domains 2)
- SMCO3 (single-pass membrane protein with coiled-coil domains 3)
- SMIM17 (small integral membrane protein 17)
- SPATA31A7 (SPATA31 subfamily A member 7)
- SPDEF (SAM pointed domain containing ETS transcription factor)
- SPDYE17 (speedy/RINGO cell cycle regulator family member E17)
- SPDYE2B (speedy/RINGO cell cycle regulator family member E2B)
- SPP2 (secreted phosphoprotein 2)
- ST8SIA6 (ST8 alpha-N-acetyl-neuraminide alpha-2,8-sialyltransferase 6)
- SYT6 (synaptotagmin 6)
- TAS2R5 (taste 2 receptor member 5)
- TBC1D3 (TBC1 domain family member 3)
- TBC1D3H (TBC1 domain family member 3H)
- TCF23 (transcription factor 23)
- TEKT2 (tektin 2)
- TGFBR3L (transforming growth factor beta receptor 3 like)
- TJP3 (tight junction protein 3)
- TMEM125 (transmembrane protein 125)
- TMEM132E (transmembrane protein 132E)
- TMEM184A (transmembrane protein 184A)
- TMEM45B (transmembrane protein 45B)
- TMPRSS7 (transmembrane serine protease 7)
- TNFRSF6B (TNF receptor superfamily member 6b)
- TNNC1 (troponin C1, slow skeletal and cardiac type)
- TRIM55 (tripartite motif containing 55)
- TRPM1 (transient receptor potential cation channel subfamily M member 1)
- TSACC (TSSK6 activating cochaperone)
- TSGA10IP (testis specific 10 interacting protein)
- TSSK3 (testis specific serine kinase 3)
- URGCP-MRPS24 (URGCP-MRPS24 readthrough)
- WDR72 (WD repeat domain 72)
- XIRP1 (xin actin binding repeat containing 1)
- XKR4 (XK related 4)
- YIPF7 (Yip1 domain family member 7)
- ZACN (zinc activated ion channel)
- ZIC1 (Zic family zinc finger 1)
- ZNF280A (zinc finger protein 280A)
- ZNF511-PRAP1 (ZNF511-PRAP1 readthrough)
- ZSCAN5B (zinc finger and SCAN domain containing 5B)

Gene set: GSE134870 Ctrl-siRND3-Knockdn Hs Adipose
Study: GSE134870
